# Co-Inhibition Pi3Kα Triggers Rhabdomyosarcoma GSE145469 3

Organism: Homo sapiens
Source: Enrichr library RNAseq Automatic GEO Signatures Human
Set type: genes differentially expressed between conditions of a GEO RNA-seq study

Up-regulated or higher (250):
PELI1, FAM220A, GCH1, UBE2H, ANKRD50, ARVCF, INPP5F, GTF2B, RRBP1, TRIM58, FBXO33, MAPK8IP1, KLHL15, EIF4EBP2, SESN1, SLC30A3, ORAI1, CPNE1, SAT1, AMACR, KATNBL1, RFPL4A, NDST2, PKD1, RHPN2,
RCOR1, TRAFD1, MXD1, ULK1, SLC25A4, PIK3R1, FYN, YPEL1, EXT1, H3-3B, ID1, RALGAPA1, ZKSCAN2, FGFR1, EPHX1, UNC5B, FAM107B, EEFSEC, LZTS1, RP5-1187M17.10, SNPH, RNF41, MIDN, PLEKHO2, GALNT10,
CDKN2B, CITED2, IFFO2, TMEM263, ZCCHC24, SAP30, STK17A, MTM1, HSPA5, MAPKBP1, SPTAN1, SUSD6, NCEH1, OAT, SESN3, AC025335.1, PNPLA2, MEX3B, APLP2, RETSAT, TCAF1, INPP4A, RBM24, BAIAP2, KRCC1,
FZD1, TUBB3, STX12, AKAP13, WNT9A, ALDH3A2, FBN1, CCDC92, BTG1, CSRNP2, WDR47, DOCK4, ATF3, TRIM36, ITPR1, TUBB2B, FZD8, NEU1, FAM53C, TPRN, MAP3K3, CEMIP2, ADD3, CIRBP, ELOVL4,
TP53INP2, DNAJC6, KLHL24, MORC3, SDC4, TUBB2A, HS6ST1, NATD1, SOX13, POR, NMT2, ZYG11B, CNKSR3, NHERF1, ZNF280C, HELZ2, SMIM14, SYNM, DOP1B, FBXL7, XPC, USP11, MAPK8IP3, LUZP1, SESN2,
PIK3R3, RHOB, CAPN5, ATG2A, MAPRE2, MEGF9, TRIM24, EPB41L5, RNF19B, RIC1, MKNK2, PPP1R13B, CNNM4, GATM, NUDT4, TAX1BP3, SRGAP2B, BAMBI, ARL6IP1, CEP68, IRF7, KLHL7, GADD45B, LRCH4, CACHD1,
DDIT4, DEPDC7, EPHB3, SERINC5, LIFR, CSRP2, GDF11, MAP2K3, PRMT2IP, SLC6A8, NDRG1, HES6, PPM1L, HLA-E, TSPYL2, EFR3B, FGD6, WASF1, SMTN, FAM171B, CALM1, CHCHD7, OGDH, TEX14, CBX4,
LARGE1, IER5L, NOTCH1, TBC1D8, NRIP3, VAMP1, CDKN1A, ST3GAL3, ZSWIM6, SERTAD1, NCOA3, LASP1, HEXIM1, ADI1, POLR2A, GIT1, TIPARP, TUBB4B, SORBS1, GLCE, SIRT1, WSB1, SLFN5, RGS2, MICALL2,
LMO4, IER3, H1-10, FNBP1, ARL6IP6, HEATR5A, ERN1, IER5, LGMN, TULP3, DGAT1, CEP85, MCL1, ECE1, B3GNT2, RNF103, FAM222A, NXF1, NANS, SOX4, SQSTM1, TUBA1A, EFNB2, PNRC1, DAAM1,
DNAJC1, TAF12, STRIP2, PAG1, ACER2, DCXR, PCTP, GFOD1, BRD2, ABTB2, GRAP, PLAGL1, DNMT3B, PDE6D, KCTD21, KLF2, PNPLA8, UAP1, ACAD8, BTG2, TOM1L2, RTL10, ACTG1, RGL1, DGCR2

Down-regulated or lower (250):
ZBTB2, ZNF668, PRDM10, DDX47, MSANTD3, FERRY3, ZNF827, TIAM2, ZBTB38, TACO1, BCL2L1, PARP9, MREG, L3MBTL2, PPIL1, KRIT1, WDR43, TMEM218, TIPIN, PRORP, TFAP4, PFN2, SAMD5, FRMD4A, HIVEP1,
MVB12B, MCPH1, RUNX2, ATF7IP, NRXN2, ZMYND8, DOCK10, ZNF605, PARP2, SNTB1, AMIGO2, BFAR, NAGPA, MGLL, UBL4A, UTP18, SLC26A4, LAMB3, CCDC43, MRPL15, ARHGEF3, COL27A1, SPRY1, DTX3L, P4HA2,
TDP1, PRC1, KCTD15, ZNF804A, BOC, WDHD1, GTF2H2, SPART, RIN2, KANK1, HAVCR2, MMS22L, LIF, NSD1, FUNDC1, CIAO3, DDX17, TMEM168, PECAM1, SORL1, NR2F2, SFXN4, MYPN, LINC02210, ARHGAP19,
SBNO2, DTWD1, TRIP6, TLR4, MEDAG, CARD10, CLOCK, DNAJC2, DTX4, KSR1, KIAA1614, FOXP2, SIRPA, ELK3, STXBP6, PPFIA4, SYTL3, MARCHF8, PRDM12, KBTBD4, IL21R, NME6, FGF7, MYF5, ALKBH3,
NHLRC3, CHDH, FST, ORC2, MRTO4, GLI1, SETDB1, CHST3, GBP3, ARID2, SENP1, EMG1, ZFP37, TCERG1, MAP3K5, POLE2, ADAT2, WNT5A, CHMP6, PRIM1, TSKU, CEP41, ADAMTS16, CDCA7, MRPL19,
ALDH1B1, SYDE1, PALM2AKAP2, CCDC51, ZNF37A, CCDC59, KCNH1, SUV39H1, MYOG, VAV3, ABITRAM, ALKBH4, HAS2, ADORA1, PDCD1LG2, SLC43A3, GCNT2, VEGFC, INHBE, C19orf12, PTPRR, CSF1, SMARCAD1, TNS3, SH2D7,
DNAJC7, PBX2, SLC4A1AP, ZNF521, RCHY1, KIAA0753, TMCO4, TNFRSF19, YARS2, XRCC4, AEN, SETD5, PIP4K2C, TSSC4, RTL6, ADNP, ARPP21, COA7, PLEKHG4B, PDE4D, LMO7, ZNF689, MCHR1, ITGB6, ZNF532,
PTH1R, ZEB2, CSMD3, CTDSP1, MEIS2, GPX8, MARCHF9, N4BP2L2, ADAMTS1, ZNF343, MTMR1, AMPD3, TMEM101, PHLDB2, HPS4, PRKCH, ITPRIPL1, KIAA1671, ETAA1, TRPV3, KRT80, ADAMTS5, FOSL1, PAK1, POU4F1,
IRS1, PDGFC, EXD2, C1QTNF2, TIMCC, EXOSC9, ZNF271P, TYW3, ALPK2, PRKCE, LSM11, INTS14, KAT5, TOMM40L, LIN9, DHODH, PPWD1, ZBTB4, ALKBH8, CDC50B, TNFAIP3, FAM171A1, ACVR2B, VPS50, BUB1B,
DMBT1, MTPAP, LZTS2, ITPKB, FUT3, CPSF2, PRMT6, PHF19, HHAT, GPR68, ZCCHC8, CYRIA, NPAS2, MKS1, BRIX1, RAB29, ZNF660, ARRB1, SEMA3A, ZNF583, NUAK1, DCLRE1A, POLR1B, NELFA, TRAPPC13

Study: GSE145469
